# oxedrine-3578

Organism: Homo sapiens
Source: Harmonizome dataset CMAP Signatures of Differentially Expressed Genes for Small Molecules
Set type: small molecule perturbation
Association: gene-small molecule associations by differential expression of gene following small molecule perturbation
Measurement: gene expression by microarray

Increased expression (99):
- C2 (complement C2)
- NAA80 (N-alpha-acetyltransferase 80, NatH catalytic subunit)
- ST3GAL4 (ST3 beta-galactoside alpha-2,3-sialyltransferase 4)
- ICOSLG (inducible T cell costimulator ligand)
- LEPR (leptin receptor)
- TNFAIP3 (TNF alpha induced protein 3)
- HBB (hemoglobin subunit beta)
- MAPK14 (mitogen-activated protein kinase 14)
- ITGB4 (integrin subunit beta 4)
- STK24 (serine/threonine kinase 24)
- AP4E1 (adaptor related protein complex 4 subunit epsilon 1)
- HEXIM1 (HEXIM P-TEFb complex subunit 1)
- KCNAB2 (potassium voltage-gated channel subfamily A regulatory beta subunit 2)
- PDLIM7 (PDZ and LIM domain 7)
- NKX3-2 (NK3 homeobox 2)
- DYM (dymeclin)
- OVOL1 (ovo like transcriptional repressor 1)
- AKR1B1 (aldo-keto reductase family 1 member B)
- B3GNT4 (UDP-GlcNAc:betaGal beta-1,3-N-acetylglucosaminyltransferase 4)
- NF1 (neurofibromin 1)
- APBA1 (amyloid beta precursor protein binding family A member 1)
- ATP2B2 (ATPase plasma membrane Ca2+ transporting 2)
- COL11A1 (collagen type XI alpha 1 chain)
- RFTN1 (raftlin, lipid raft linker 1)
- PLCB2 (phospholipase C beta 2)
- CNTN1 (contactin 1)
- CYP2D6 (cytochrome P450 family 2 subfamily D member 6 (gene/pseudogene))
- NT5M (5',3'-nucleotidase, mitochondrial)
- FGF16 (fibroblast growth factor 16)
- OAS3 (2'-5'-oligoadenylate synthetase 3)
- TENT5C (terminal nucleotidyltransferase 5C)
- ELOVL2 (ELOVL fatty acid elongase 2)
- RPL23AP32 (ribosomal protein L23a pseudogene 32)
- ITGB1 (integrin subunit beta 1)
- FOS (Fos proto-oncogene, AP-1 transcription factor subunit)
- INHBE (inhibin subunit beta E)
- GJB3 (gap junction protein beta 3)
- JUN (Jun proto-oncogene, AP-1 transcription factor subunit)
- RGS12 (regulator of G protein signaling 12)
- SLC44A1 (solute carrier family 44 member 1)
- IGFBP5 (insulin like growth factor binding protein 5)
- ZNF79 (zinc finger protein 79)
- IGHG1 (immunoglobulin heavy constant gamma 1 (G1m marker))
- CD300A (CD300a molecule)
- ARC (activity regulated cytoskeleton associated protein)
- DMTN (dematin actin binding protein)
- SUGP1 (SURP and G-patch domain containing 1)
- WHRN (whirlin)
- HMGN5 (high mobility group nucleosome binding domain 5)
- ATF3 (activating transcription factor 3)
- ITGB8 (integrin subunit beta 8)
- LY9 (lymphocyte antigen 9)
- H2BC17 (H2B clustered histone 17)
- DDIT3 (DNA damage inducible transcript 3)
- ACP3 (acid phosphatase 3)
- CACTIN (cactin, spliceosome C complex subunit)
- FUT2 (fucosyltransferase 2 (H blood group))
- ACTA1 (actin alpha 1, skeletal muscle)
- AKT3 (AKT serine/threonine kinase 3)
- MVD (mevalonate diphosphate decarboxylase)
- TCF3 (transcription factor 3)
- PLK3 (polo like kinase 3)
- PI4K2A (phosphatidylinositol 4-kinase type 2 alpha)
- SLC35E2A (solute carrier family 35 member E2A (pseudogene))
- ID4 (inhibitor of DNA binding 4)
- KCNK10 (potassium two pore domain channel subfamily K member 10)
- SORCS3 (sortilin related VPS10 domain containing receptor 3)
- EHD2 (EH domain containing 2)
- CAMK1 (calcium/calmodulin dependent protein kinase I)
- EGR1 (early growth response 1)
- PXDC1 (PX domain containing 1)
- SYNE3 (spectrin repeat containing nuclear envelope family member 3)
- TCP10L (t-complex 10 like)
- ANGPT4 (angiopoietin 4)
- FUT6 (fucosyltransferase 6)
- MAFF (MAF bZIP transcription factor F)
- SLC6A6 (solute carrier family 6 member 6)
- PLD3 (phospholipase D family member 3)
- RNF19B (ring finger protein 19B)
- RNF144A (ring finger protein 144A)
- CBLIF (cobalamin binding intrinsic factor)
- ALS2CL (ALS2 C-terminal like)
- IGF2BP3 (insulin like growth factor 2 mRNA binding protein 3)
- TAS2R1 (taste 2 receptor member 1)
- BUB1 (BUB1 mitotic checkpoint serine/threonine kinase)
- POLDIP3 (DNA polymerase delta interacting protein 3)
- APLP1 (amyloid beta precursor like protein 1)
- PTPRO (protein tyrosine phosphatase receptor type O)
- CA5B (carbonic anhydrase 5B)
- IGFBP3 (insulin like growth factor binding protein 3)
- OCA2 (OCA2 melanosomal transmembrane protein)
- IFIT1 (interferon induced protein with tetratricopeptide repeats 1)
- HES2 (hes family bHLH transcription factor 2)
- CYP4F2 (cytochrome P450 family 4 subfamily F member 2)
- SLC43A1 (solute carrier family 43 member 1)
- DLGAP4 (DLG associated protein 4)
- PLIN2 (perilipin 2)
- PDE4D (phosphodiesterase 4D)
- FBXO21 (F-box protein 21)

Decreased expression (96):
- CAPG (capping actin protein, gelsolin like)
- CLN6 (CLN6 transmembrane ER protein)
- EXD3 (exonuclease 3'-5' domain containing 3)
- LIN7A (lin-7 cell polarity scaffold A)
- GLRA1 (glycine receptor alpha 1)
- XRCC2 (X-ray repair cross complementing 2)
- MRPS18C (mitochondrial ribosomal protein S18C)
- ZBTB22 (zinc finger and BTB domain containing 22)
- HERC3 (HECT and RLD domain containing E3 ubiquitin protein ligase 3)
- NBEAL2 (neurobeachin like 2)
- CLBA1 (clathrin binding box of aftiphilin containing 1)
- RIN2 (Ras and Rab interactor 2)
- WDR4 (WDR4 tRNA N7-guanosine methyltransferase non-catalytic subunit)
- ALPK1 (alpha kinase 1)
- HOXC10 (homeobox C10)
- XPNPEP3 (X-prolyl aminopeptidase 3)
- INCENP (inner centromere protein)
- ERN2 (endoplasmic reticulum to nucleus signaling 2)
- ABI3BP (ABI family member 3 binding protein)
- PCDHB3 (protocadherin beta 3)
- TAB1 (TGF-beta activated kinase 1 (MAP3K7) binding protein 1)
- MFAP2 (microfibril associated protein 2)
- MTSS2 (MTSS I-BAR domain containing 2)
- CRY2 (cryptochrome circadian regulator 2)
- SLC12A5 (solute carrier family 12 member 5)
- CCDC121 (coiled-coil domain containing 121)
- PMP22 (peripheral myelin protein 22)
- WDR25 (WD repeat domain 25)
- GUSBP3 (GUSB pseudogene 3)
- ALG12 (ALG12 alpha-1,6-mannosyltransferase)
- ZNF652 (zinc finger protein 652)
- LAMB1 (laminin subunit beta 1)
- INPP1 (inositol polyphosphate-1-phosphatase)
- STAG3L1 (STAG3 cohesin complex component like 1 (pseudogene))
- NLGN1 (neuroligin 1)
- NUDT6 (nudix hydrolase 6)
- PDE8B (phosphodiesterase 8B)
- WDR76 (WD repeat domain 76)
- S100A4 (S100 calcium binding protein A4)
- BIRC7 (baculoviral IAP repeat containing 7)
- ZNF286A (zinc finger protein 286A)
- PGP (phosphoglycolate phosphatase)
- KIF13A (kinesin family member 13A)
- POPDC3 (popeye domain cAMP effector 3)
- C1QTNF3 (C1q and TNF related 3)
- SPSB1 (splA/ryanodine receptor domain and SOCS box containing 1)
- MAN2C1 (mannosidase alpha class 2C member 1)
- SCD5 (stearoyl-CoA desaturase 5)
- SUZ12P1 (SUZ12 pseudogene 1)
- CD82 (CD82 molecule)
- NPFFR1 (neuropeptide FF receptor 1)
- C1orf159 (chromosome 1 open reading frame 159)
- GINS4 (GINS complex subunit 4)
- SRD5A3 (steroid 5 alpha-reductase 3)
- SNAPC2 (small nuclear RNA activating complex polypeptide 2)
- MICOS10P1 (MICOS10 pseudogene 1)
- MXD3 (MAX dimerization protein 3)
- RAD54L2 (RAD54 like 2)
- MAGEA6 (MAGE family member A6)
- LINC03124 (long independently transcribed non-coding RNA 3124)
- ARPIN (actin related protein 2/3 complex inhibitor)
- ZNF423 (zinc finger protein 423)
- RNF126P1 (ring finger protein 126 pseudogene 1)
- MMP2 (matrix metallopeptidase 2)
- ARHGEF26 (Rho guanine nucleotide exchange factor 26)
- DNAJC28 (DnaJ heat shock protein family (Hsp40) member C28)
- ACTL8 (actin like 8)
- MMP15 (matrix metallopeptidase 15)
- SERGEF (secretion regulating guanine nucleotide exchange factor)
- OPA3 (outer mitochondrial membrane lipid metabolism regulator OPA3)
- FADS2 (fatty acid desaturase 2)
- USP19 (ubiquitin specific peptidase 19)
- GPR176 (G protein-coupled receptor 176)
- DNMT3A (DNA methyltransferase 3 alpha)
- TPK1 (thiamin pyrophosphokinase 1)
- ARRB1 (arrestin beta 1)
- NACA2 (nascent polypeptide associated complex subunit alpha 2)
- BRAF (B-Raf proto-oncogene, serine/threonine kinase)
- TLN1 (talin 1)
- ZNF747 (zinc finger protein 747)
- H1-4 (H1.4 linker histone, cluster member)
- PRSS22 (serine protease 22)
- PADI1 (peptidyl arginine deiminase 1)
- STAG3 (STAG3 cohesin complex component)
- H2AC16 (H2A clustered histone 16)
- QPCTL (glutaminyl-peptide cyclotransferase like)
- TESC (tescalcin)
- POM121 (POM121 transmembrane nucleoporin)
- LINC00597 (long independently transcribed non-coding RNA 597)
- REM1 (RRAD and GEM like GTPase 1)
- PLEKHG6 (pleckstrin homology and RhoGEF domain containing G6)
- CHML (CHM like Rab escort protein)
- VEZT (vezatin, adherens junctions transmembrane protein)
- KRT13 (keratin 13)
- SECTM1 (secreted and transmembrane 1)
- PKN1 (protein kinase N1)
